Lumateperone (tosylate)_NCI-H2347
Homo sapiens, Harmonizome dataset Tahoe Therapeutics Tahoe 100M Perturbation Atlas

Lumateperone (tosylate) perturbation in NCI-H2347 cell line (Tahoe Therapeutics)

Set type: drug perturbation
Association: gene-drug perturbation associations by differential expression of gene following drug perturbation
Measurement: gene expression by RNA-seq

Increased expression (100):
HSP90B1 LAMB3 SAMD4A TPT1 MYH9 ZSWIM6 NPM1 GBE1 ABTB2 HSPA5 HIVEP2 CANX NAV2 VCL EFNA5 GRB10 RPL35A SMAD3 ARHGAP5 SPTAN1 RPL34 KDM3A INTS6 ABL2 DSCAM
PPARD SPSB1 SDC4 HNRNPC PLEC DCBLD2 PARP14 TMSB4X EEF1A1 ELL2 ZBTB38 HSPA8 CD55 GOLGB1 AKAP13 TTC3 LMO7 RAD21 SPAG9 KIAA1217 DSPP NFKBIZ RABGEF1 ATXN1 PPP1R13B
DOCK5 NABP1 NEDD4L PRKCA PALLD NAP1L1 MAST4 ALCAM CTNNA1 PPP1R15A RPLP0 SFPQ ERRFI1 ANO6 DYNC1H1 LHFPL2 FAM193A SGMS2 TJP1 PLOD2 MYOF CALM2 MICAL3 LAMC2 CTBP2
BZW1 BAZ1A IGF2 MED13 DUSP10 RYBP PABPC1 RPL14 RPLP1 CREB3L2 PSEN1 RPL11 AHNAK2 ATP2B1 STEAP4 FBXO34 ARIH1 PDIA4 NUFIP2 PCNX1 FLNB GFPT1 CDK13 ANKLE2 HBP1

Decreased expression (100):
GAPDH FN1 FTL LPP TMSB10 IFI27 IFI6 HSP90AA1 TSC22D2 S100A6 LDHA MT2A IGFBP3 YWHAZ ITCH FBXO32 HMGA1 PTMA PKM NPEPPS RBPJ ERO1A UBA6 TFG ISG15
HLA-A TPM4 MAP1B PTPN12 RALGPS2 ADAR TANC2 S100A11 TRIO LOC112694756 IFITM3 ADAM9 SOX4 CD2AP P4HB SLMAP G0S2 FAM3C PGK1 RNF145 FRMD5 CCND1 F3 ABCA1 POTEF
SPATS2L TPI1 ERBIN ELF3 MBOAT2 RAI14 IFIT3 CLDN4 TMEM165 MAP3K13 KDM5B ARID4B BASP1 PRRC1 AP3B1 TPM3 TMEM123 MAP4 CNOT2 ZFP36L1 GPRC5A HLA-B PPDPF TRAM1 UBE2D3
TOP2A SBF2 MXD1 MAP4K5 IFITM1 ZNF207 LOC102724023 ARHGAP29 LMAN1 SEMA3B RHOA HIF1A VIM TAPBP NPC2 ENO2 VEZT KMT2C PIAS1 ACTG1 TXNIP TAGLN2 CTSS IFIT2 STRN3
